Gene set: LJP006 HEPG2 24H-AS-605240-10
Species: Homo sapiens
Database: Enrichr library LINCS L1000 Chem Pert
Set type: genes differentially expressed after treatment with a drug or compound
Resource: https://clue.io/

Up-regulated or higher (76):
ABAT ABCA5 ACAA1 AGT AKR1C1 AKR1C2 AKR1C3 ANXA4 APOC3 APOE ARMCX2 BLNK C1orf115 C5 CARMIL1 CAST CCL5 CCNG1 CCNG2 CDKN1C CDO1 CEBPA CES1 CPB1 CX3CR1
DACH1 DDAH2 ERBB2 FEZ1 FGFR3 GATM GLUL GOLGA8H GPER1 GPX3 GSTA4 HBB HMGCS2 HMOX1 HOXA5 ID2 KCNJ16 KNG1 MAGED2 MINDY1 MTSS1 NDRG2 NFIL3 NRCAM NRIP1
NYNRIN PDZK1 PDZK1IP1 PECR PHYH PIK3R1 PLPP3 PTGER4 QPRT RABGAP1L RBKS RBP4 RHOBTB3 RXRA SCD SERPINA3 SERPINA5 SESN1 SLPI TBX3 TF TNFSF10 TSKU VAT1 VAV3
ZNF22

Down-regulated or lower (99):
- ADORA2B (adenosine A2b receptor)
- NOP56 (NOP56 ribonucleoprotein)
- BAG2 (BAG cochaperone 2)
- KRT8 (keratin 8)
- INHBA (inhibin subunit beta A)
- NOP16 (NOP16 nucleolar protein)
- GEM (GTP binding protein overexpressed in skeletal muscle)
- EMP1 (epithelial membrane protein 1)
- EREG (epiregulin)
- MAFF (MAF bZIP transcription factor F)
- CALU (calumenin)
- LUM (lumican)
- ASPH (aspartate beta-hydroxylase)
- DUSP6 (dual specificity phosphatase 6)
- ELK3 (ETS transcription factor ELK3)
- FAT1 (FAT atypical cadherin 1)
- PRNP (prion protein (Kanno blood group))
- THBS2 (thrombospondin 2)
- TNC (tenascin C)
- ITGBL1 (integrin subunit beta like 1)
- SPRY1 (sprouty RTK signaling antagonist 1)
- MCAM (melanoma cell adhesion molecule)
- TMEM123 (transmembrane protein 123)
- SPRY4 (sprouty RTK signaling antagonist 4)
- THY1 (Thy-1 cell surface antigen)
- FOSL1 (FOS like 1, AP-1 transcription factor subunit)
- LEF1 (lymphoid enhancer binding factor 1)
- CEMIP (cell migration inducing hyaluronidase 1)
- DUSP5 (dual specificity phosphatase 5)
- CYCS (cytochrome c, somatic)
- BOP1 (BOP1 ribosomal biogenesis factor)
- PHLDA1 (pleckstrin homology like domain family A member 1)
- CXCL8 (C-X-C motif chemokine ligand 8)
- TES (testin LIM domain protein)
- PLAUR (plasminogen activator, urokinase receptor)
- FHL2 (four and a half LIM domains 2)
- FAP (fibroblast activation protein alpha)
- ADM (adrenomedullin)
- LIF (LIF interleukin 6 family cytokine)
- AKAP12 (A-kinase anchoring protein 12)
- SLC25A32 (solute carrier family 25 member 32)
- CD200 (CD200 molecule)
- WT1 (WT1 transcription factor)
- SINHCAF (SIN3-HDAC complex associated factor)
- SERPINE2 (serpin family E member 2)
- LMCD1 (LIM and cysteine rich domains 1)
- TMEM158 (transmembrane protein 158)
- DKK1 (dickkopf Wnt signaling pathway inhibitor 1)
- GLRX (glutaredoxin)
- STEAP1 (STEAP family member 1)
- CEMIP2 (cell migration inducing hyaluronidase 2)
- TFRC (transferrin receptor)
- EXOSC4 (exosome component 4)
- RRS1 (regulator of ribosome synthesis 1)
- GREM1 (gremlin 1, DAN family BMP antagonist)
- SLC2A1 (solute carrier family 2 member 1)
- AREG (amphiregulin)
- PLAT (plasminogen activator, tissue type)
- DEGS1 (delta 4-desaturase, sphingolipid 1)
- ICAM1 (intercellular adhesion molecule 1)
- HBEGF (heparin binding EGF like growth factor)
- RRM2 (ribonucleotide reductase regulatory subunit M2)
- ENO2 (enolase 2)
- TSPAN4 (tetraspanin 4)
- ALDH1A3 (aldehyde dehydrogenase 1 family member A3)
- SLC16A3 (solute carrier family 16 member 3)
- ENO1 (enolase 1)
- SERPINE1 (serpin family E member 1)
- COL6A3 (collagen type VI alpha 3 chain)
- TIMP1 (TIMP metallopeptidase inhibitor 1)
- EPHA2 (EPH receptor A2)
- MYC (MYC proto-oncogene, bHLH transcription factor)
- THBS1 (thrombospondin 1)
- KRT18 (keratin 18)
- ADAM9 (ADAM metallopeptidase domain 9)
- ITGB5 (integrin subunit beta 5)
- MAP2K3 (mitogen-activated protein kinase kinase 3)
- HMGA1 (high mobility group AT-hook 1)
- MMP9 (matrix metallopeptidase 9)
- KCNN4 (potassium calcium-activated channel subfamily N member 4)
- ARHGAP29 (Rho GTPase activating protein 29)
- PLCB4 (phospholipase C beta 4)
- COL3A1 (collagen type III alpha 1 chain)
- NME1 (NME/NM23 nucleoside diphosphate kinase 1)
- OSMR (oncostatin M receptor)
- ITGA6 (integrin subunit alpha 6)
- PHLDA2 (pleckstrin homology like domain family A member 2)
- TNFRSF12A (TNF receptor superfamily member 12A)
- IER3 (immediate early response 3)
- NT5E (5'-nucleotidase ecto)
- TM4SF1 (transmembrane 4 L six family member 1)
- DDX21 (DExD-box helicase 21)
- PDLIM3 (PDZ and LIM domain 3)
- CCN1 (cellular communication network factor 1)
- INPP1 (inositol polyphosphate-1-phosphatase)
- PLOD2 (procollagen-lysine,2-oxoglutarate 5-dioxygenase 2)
- CLDN4 (claudin 4)
- COL1A1 (collagen type I alpha 1 chain)
- TMPRSS3 (transmembrane serine protease 3)
